# BC-54-ON71_0.01uM

Organism: Homo sapiens
Source: Harmonizome dataset NIBR DRUG-seq U2OS MoA Box Gene Expression Profiles
Set type: drug perturbation
Association: gene-drug perturbation associations by differential expression of gene following drug perturbation
Measurement: gene expression by RNA-seq

Dose=0.01uM, CID 9958520, Reported to be a general HDAC inhibitor targeting HDAC1, HDAC2, HDAC3, HDAC4, HDAC6, HDAC5 (Novartis, 9958520)

Increased expression (999):
CYP4F2, MT1E, MT2A, TIMP1, S100A6, ALPG, MT1X, GAST, ISG15, CYP4F3, IRGM, KRT17, PRDX1, PIKFYVE, TRIM15, STMN4, KRTAP3-1, RPL28, C11orf86, RPS5, TMPRSS9, ID1, PRR20G, ANGPTL4, MMP10,
EEF1D, GSTP1, CLU, RPL3L, RPS18, IER3, DHRS2, SLC25A21, MT3, HBA2, UPP1, HHATL, PHLDA2, RPS10, POLR2L, CCL20, MRPL13, RPL18A, CALHM3, SQSTM1, PLIN5, UBA52, CDC20, CITED2, CCDC85B,
RPL8, CCN2, GPX4, MYL12A, ELOB, KRTAP2-3, TMEM205, DISP3, RPL18, KRTAP19-5, RPL36, RPL29, CKB, TUBB4B, ELF3, CXCL8, RPLP2, VGF, RPL35, MYEOV, MBD3L2B, AVPI1, RHOB, FAM89B, OXLD1,
TMSB10, PAEP, SERTAD1, PLK5, NFKBIA, COX6A1, SHD, RPL19, TNFSF9, CTSB, RPS2, GOLGA7B, ANTKMT, S100A4, PRPH2, TUBB2B, ASMTL, UNCX, OAZ1, S100A9, HBA1, PLK3, SEPTIN12, CHGA, SCO2,
MT1H, BLVRB, CPA4, SRXN1, IER2, MRPL41, RPS19, COXFA4L3, CSF3, JUND, BIRC3, PLAUR, ZNF593, IL18, RPL37, IFI30, TUBB2A, PPY, C19orf81, MDH2, EIF1, RHOF, PIM3, PTX3, RPL23,
AREG, AQP3, SCRT1, FTCD, CARHSP1, NEFL, LGALS3, S100A14, TIMP2, RPL38, TNS4, ARL14, SBSN, CRYBA4, PI3, ADRA1D, SMAD3, CD70, RPS9, NAA38, SYT5, SPANXB1, SYNJ2, HMGA1, RPS15,
RPL15, CDPF1, CBR1, HMOX1, CLDN4, CLEC11A, ZNRD2, SLC6A3, SLC2A3, CHLSN, SIGIRR, GDF15, RNASEH2C, HLA-DMB, MBD3L2, LRRC38, NGFR, ETFB, CNFN, MBD3L3, RSL24D1, ZNF114, FBXL15, CYP1A1, S100A10,
GABRD, KRT15, PPP1R35, FRG2, TCN2, FAU, FBXO27, NDUFB9, SLPI, ETHE1, MKNK2, COX4I1, CIAO2B, MRPL36, RNASEH2A, EGR2, THEM6, RPS21, CLDN6, LGALS7B, CRYM, TUBA1A, MAPK8IP2, GNB1L, LFNG,
UBB, MAPT, PHOSPHO1, C11orf24, MT1G, ATP6V0B, DEPP1, HMOX2, TNFRSF12A, CYTH4, SYP, CRLF1, SOWAHC, PTMS, GRIK5, NOSIP, RPL26, RPS28, NANS, RPL27, ATP5F1D, EGFL7, LRRC20, PCSK1N, DLL3,
TKTL1, PARP16, TGM2, MT1F, TEAD4, KRT6A, AURKAIP1, PRKCG, PPP3CA, IMPA2, S100A13, ATP5MC3, KRT34, FLNC, ELOVL1, TRIB1, RPS16, CXCL3, SOD2, NDUFB10, HES7, RPS27, SDC4, FXYD1, RPLP1,
JPT1, DUSP2, RPL11, TTC9B, KHDC1L, NR1D1, FOSL2, EMILIN2, TMC8, MFSD2B, HPCAL1, SSR4, HLA-DMA, FSCN1, KRT18, FXYD7, GCGR, SYTL3, COMMD3, RNASE7, ORMDL2, SCAND1, ETV4, HAP1, SNRPD2,
DUSP12, KLF6, APRT, NDUFA11, EXOSC4, PTGES, BOLA2B, NKD2, IL6R, RNF145, ARC, BCL2L1, CALN1, RPL4, CCL26, SSC4D, NEDD4L, ARFGAP1, TEX19, FHOD1, DUSP5, TM4SF1, ENC1, BEST4, C11orf96,
RIMKLA, HES6, LGALS1, BIK, HTR3A, ID3, RPL9, BCAS4, NQO2, GAPDH, ACOT1, CLCNKA, KCNQ2, RRAD, KLC3, FTH1, SPNS1, MRPL40, ACOT4, NLRP4, IL24, MTSS1, CREB5, IL32, CSRP1,
PTRH2, TMEM256, AAMDC, CYSRT1, TMEM177, KLRC3, GADD45B, SCN4A, NDUFV1, SLC25A45, COPE, MEAK7, AIMP2, SYNGR2, NR4A1, SLC39A4, ARMC7, PRMT2IP, RNF216, PLEKHG3, PLIN3, RBBP6, IGFBP6, HID1, TNF,
FTL, AKR1B15, PSMG3, RPL36AL, SPANXA1, KLRC2, PMAIP1, CCNYL1, COL26A1, RPL31, SERPINB1, NFATC2, CBX4, B4GALT5, HDAC5, UQCRC1, MAFK, RPL10L, GALR2, SERPINE1, EEF1AKMT4, CGREF1, FASTKD4, TMEM158, CHST8,
PPM1J, ZNF669, RPL10A, ATG101, POLR3H, FSTL3, PTGS1, DCXR, B3GALT6, NIT1, S100A3, CYP2S1, TJP3, UFSP1, IL11, ITPKA, EHD1, ZFP36L2, TPT1, NCAPG, TRIM47, ALKBH2, RGS16, NDRG1, PRDX5,
GSTM3, RHBDD2, IFT27, RUNDC3A, TRAF1, EIF3K, CPT1C, FBL, PFDN5, FOS, RRAS, OSER1, METTL23, GPS2, IRF2BP2, CHMP2A, PLLP, MRNIP, VMP1, PTRH1, CD55, COX5B, UBL7, L1CAM, CPLX1,
UBE2QL1, PAG1, ZNF280A, SLC30A2, GGA1, GAP43, ARID3B, DNAH10, NAXE, DAGLB, REXO2, LEPROTL1, SLC2A14, RPL37A, DRC9, CYSTM1, RACK1, IER5L, SNX8, EMC6, SPPL2A, C20orf144, RHOC, TMEM190, FLNB,
SELENOM, TXNRD1, CIDEC, GALK1, SLC16A6, PTH2, UBL5, SLC33A2, COX6B1, WFDC2, SNCB, BRD2, TXNIP, IL21R, SLC25A4, NOP56, TGFB1, ATOX1, MMP3, DHDH, TGIF1, EIF3L, TMEM141, MAML3, KRT16,
TRAF4, SERF2, N4BP3, LOC112694756, MMP9, FZD9, EHBP1L1, CEBPB, FAM229B, CHST11, SPANXA2, LYPD3, TRIM9, ISG20, FAM86B2, NTMT1, CSKMT, GCAT, MED29, SERTAD2, STX10, RNF223, KLK13, TSTD1, C1QL1,
ACOT7, BATF, ACTG1, MYC, NDUFS7, REX1BD, OCEL1, SREBF1, ADCK5, YPEL4, YIF1A, TBPL1, HSD17B4, EIF3C, RNASE1, MAFF, CRYBG2, ZNF480, TALDO1, ZSCAN4, THEM4, DNAI1, SYN1, RASD2, USHBP1,
CRISPLD2, TGFBR2, DNAAF2, COX5A, MIDN, NAA10, ARL4D, RPS24, PRAME, TINAGL1, SLC1A6, REEP6, S100A5, TECR, ZFP36, PRCD, FCRLB, RNF24, LSR, PSMB1, GPAT3, PLCD3, IRS1, MAP1LC3B2, SLC30A1,
PLIN2, ROGDI, SH3BP4, UBE2S, FAM174C, TMC6, C19orf53, TRIM43, UROS, TMEM59L, KLF3, CCS, CDC25B, TRNP1, STAP2, WDR54, ENHO, TUBA4A, TXNDC17, C6orf58, MRPS34, RPL35A, HPCAL4, GM2A, NDUFB7,
MYO1E, CD63, METTL27, SOX17, RASGRP2, MOGAT1, BSG, TIMM8A, MAMSTR, TLE3, G0S2, TNFAIP3, HDDC3, ZNHIT2, TNFAIP2, TPPP, FOXA3, FBXL18, SLC3A2, ANKRD1, TRIM27, LYPD5, MEIG1, CAMKV, XAGE1A,
NFIL3, CLTB, POLD4, LRWD1, KLF16, KIAA1755, SPAG4, MRPL10, GDAP1L1, HEY1, NR0B1, B4GALT1, UBE2L6, STC1, FOXD1, KPTN, SSBP4, PRRT3, MSRB2, DGAT2, PNKD, SUN1, ABTB2, KRT78, MRPS17,
TMEM184A, RELL2, SMOX, EEF1G, DIRAS1, CPT1A, METRNL, MAL2, CD22, RABAC1, MSX2, DPM1, OLFM1, C11orf71, NAT16, SAA2, TMEM53, PORCN, NMRK1, SPSB1, MCRIP1, CBX6, TMEM160, ERRFI1, CAMK2N2,
PDLIM4, ENAH, SFT2D3, KDM1A, ERCC1, CCND1, KIAA0319, ZC3H12A, CCDC24, SLC38A1, CA2, MSRB1, RND3, RPL41, PELO, ZFP90, PRR5-ARHGAP8, PLAT, NGEF, RPS26, PODXL, AMN1, ADCK2, SRD5A3, SMAD6,
RGS9BP, PPM1N, PLEK2, GPRIN3, DUSP18, C15orf61, SHF, APEH, PEX39, BCL3, AEN, SUPT5H, ACTN2, PPP1R3C, ARID5A, ABCG1, ADGRV1, IFIT5, LAG3, NDUFV2, KRT14, TMEM151A, UBALD2, LAMB3, MAP3K14,
PHF24, INTS1, CSNK1E, ARHGAP26, TMEM52, PSMB9, NCOA3, CKMT1A, ORAI1, HAGHL, WWC3, SH3RF2, SLC29A4, PLEC, COL6A1, TLCD1, GSN, SLC5A3, RRM2, PEX16, DST, TFB1M, MPG, SKIL, AGPAT2,
NDUFA3, TRIM49B, METRN, UFD1, SLC35C1, FGF1, RHOV, TESC, SPATA12, COL7A1, RPL32, ABHD10, SPHK1, PPP1R1A, SCG2, IER5, KHK, PARD6A, CPT2, PPAN-P2RY11, PTK2B, JMJD4, HEMK2, SH2D3A, ZNF239,
PTGFR, PTPRH, CLDND2, TMBIM6, SLC25A6, EZR, FJX1, AHNAK, GRN, ZG16B, MXD4, FAHD2B, C19orf73, PFN4, ZFPM1, ANKS6, TCEA2, KCTD17, LMTK3, PTPRR, C11orf68, WNT4, C2orf81, NEBL, NAPRT,
RTBDN, RASSF8, RPL27A, ARHGEF37, ZNHIT1, STK17A, ZBTB42, CAMK2N1, PCID2, CDC42EP2, RTN2, PLCD1, YIF1B, RPS3, RDH12, SPSB2, CSRNP1, TUFM, PSMD3, SNN, ADAM15, PSMB4, COBL, DDX56, TMEM37,
SLC27A5, AIG1, MSX1, MYL12B, MAP1LC3B, AK1, BLOC1S4, RPL7A, TMEM198, FGFR1, LY6E, SLC16A3, MMP15, PER1, RAD51C, TMEM120B, INSL4, FOXK1, AKAP13, GPANK1, RPL7, INTS5, PSME2, TPI1, CHST6,
APH1B, ITGAM, IL23A, CSTF1, C3, MUC5AC, RPP25, CNBD2, NANOS1, MIOS, SGK1, GDPD1, MRPL43, CHMP7, WRAP53, EPHB6, RGS2, TMEM184B, SEMA7A, THSD4, EHD4, DFFA, CD9, C14orf119, CRTAC1,
PCMT1, LHX5, UNC13A, BMP6, SERPINB8, IFI6, LENG8, ETV7, PCDH7, THNSL2, AAK1, EIF3G, RPL26L1, COX7C, HYAL2, ASPNAT, VAT1, DHRS3, CCDC28B, KLF13, PLEKHH1, GPR3, NOL4, RNF181, PFKP,
PLPP6, AHRR, METTL21A, PRDX2, CARD10, DENND3, EIF3I, VPS37C, ASB6, POU2F2, DRD2, EMP1, ARHGAP9, B9D2, CCDC69, RPS13, C17orf58, CHGB, MAFA, CACNA1G, ZC3H10, TNFRSF9, PGM2L1, ZSWIM3, KLF5,
ZFYVE27, ATP5ME, SH3PXD2B, SLC20A1, NEURL1, ELFN1, AP3B2, PUM1, EFNA3, HEXIM2, BBS7, TUBB4A, HTRA1, C1orf116, DMAP1, ZNF397, SRRM5, ETV3, KANK3, USH1C, MPLKIP, PDGFB, NUDT18, LCK, NR4A3,
FBXO32, SNAI1, TIAM1, KLK1, BORCS8, RPS17, CATSPER1, ZNF385D, PLTP, USP9X, FAM177A1, NPL, ID4, CXXC4, GPRIN1, SMIM3, RHEBL1, CRK, EPAS1, FLYWCH2, GCNT2, ERCC2, SOCS1, MICA, SLIT3,
C1QL4, GPCPD1, NOCT, RBKS, ELOVL7, BLVRA, MYH7B, NBPF15, EIF1AD, SLC7A8, KREMEN2, CALM1, RPP25L, EIF4EBP2, SCAMP5, BRI3BP, TTLL1, ZFP64, ZNF202, GPAA1, ADAP1, FOXO1, ATP13A2, TRAP1, TNK2,
HEXB, MRPL24, LRRC23, PNPLA2, ELMOD1, ROPN1L, C12orf60, EGR1, CNPY1, NRTN, SUSD4, EMC3, DNAAF3, JAGN1, RAET1G, PRDX4, VASH1, CHPF, COMMD3-BMI1, VWF, ST6GALNAC4, MCL1, GNG11, GOLT1A

Decreased expression (1318):
SERPINH1, AP1M2, CLPTM1L, HDGF, TPM1, PCLO, DTYMK, TRIP6, TYMS, FSTL1, CDK4, PDLIM1, BIRC5, CENPM, NDUFAF8, GNAS, STMN1, HAPLN1, TFDP1, SPARC, PCBD1, LSM7, CENPX, JTB, TPGS2,
TAGLN, MTCH1, TUBB, COMMD7, FDFT1, ERG28, RAB34, IRAK1, ADI1, COMMD4, TMSB4X, GNB1, MCM3, PCLAF, PMF1-BGLAP, PSMB5, TUBA1B, RHNO1, TMEM97, BRK1, FUCA2, EDN2, SCARA3, NNMT, ARPC1B,
MFAP2, MCM6, GABARAP, APEX1, ERH, HNRNPD, HNRNPC, MBOAT7, PHF19, SIVA1, CDKN2C, GINS2, CSDE1, COMT, NPC2, MDK, SPG21, PEA15, CTSC, SHMT2, EIF4G2, RBM3, AXL, ELAVL1, DNAJC9,
RBP1, PGM1, KCNMA1, HSP90AB1, KCNJ3, DNPEP, TAPBP, MSMO1, NUPR1, CDK2AP1, CDCA3, COX8A, DYNLL1, C1orf53, HAX1, TACC3, USP5, GPX8, ACKR3, FHL2, CNN3, DNAJC8, KRT80, KRT75, MELK,
MCM5, ANXA8L1, XRCC6, THY1, RANBP1, RNF5, CNDP2, CKS1B, SUMO2, COL1A1, RAN, ANP32B, SRMS, C1orf198, CCNG1, ITGAE, SNRPC, RPN1, BUB1B, CCDC80, RAB15, MTHFD2, CRTAP, COMMD9, ACO1,
SNX17, GPC4, GSDMD, TTF2, VOPP1, PDIA6, CENPF, AK5, HINT1, TMED4, GLS2, RHOBTB3, POLA2, TXNDC5, PACSIN3, NME4, DPYSL3, SCD, CKAP4, AFG3L2, PGRMC2, ESYT1, HNRNPA2B1, MRPL49, COL16A1,
NSD2, CXCL14, GPC1, ANXA10, SPAG5, SDC2, KTN1, SSRP1, STOML2, SKA2, SRI, REPIN1, TNNT2, C1orf122, LYRM4, FEN1, PHPT1, VAMP8, TGFB1I1, HDGFL3, YWHAQ, VPS72, HNRNPAB, SHCBP1, SELENOK,
KRT81, TMED9, DYSF, RTF2, MRPS7, MRPS11, SPINDOC, SLC12A7, KLK6, NUCKS1, AURKA, ORC6, ARF5, UBAC1, CAPN2, CCNB2, TMEM98, FLRT2, HSPA1A, TMED10, C12orf57, DCTN2, LMAN2, PSMD8, BID,
BABAM1, KHDRBS1, CALR, BEX3, ADD1, CIAO2A, SLC25A26, ATN1, NEK6, HSPA8, LTBP3, SUN3, RP9, CCNQ, TCF19, DNAJA1, MAB21L4, GTF3C6, CTDSPL, CNPY3, HDDC2, NUDT16L1, LARP6, TERF2IP, KIF2C,
CALM2, PEF1, AP2M1, PSPH, CSE1L, ITM2C, MXD3, RBBP4, LOXL1, TUBB6, BOD1, C22orf39, NCF2, OXCT1, MSI2, DHRS11, LSM5, ALDH9A1, CDCA8, PLEKHJ1, MYBL2, CAMK1, MAF1, SDC1, MYL6,
PARVA, MCM7, COMTD1, FKBP1A, ARHGEF40, COL4A2, PTMA, RPS27L, CANX, NPM1, NEDD8, TMA7, HDLBP, PDLIM2, NHP2, PPP1R14B, TSPO, SRSF3, WSB2, LAMP1, POLR1A, TOP2A, ANO2, HSPE1, SHC1,
CCNE1, RUSC1, HNRNPDL, TBC1D9B, COPRS, JPT2, GPX1, YBX1, SPAG7, SET, RHOA, ARID1A, CD151, RASSF7, ILF3, KMT5A, RNPEP, PFN2, FAM219B, DHRS4L2, LRRN1, QPRT, PXMP2, E2F1, GNG5,
NDUFA10, OST4, KIF4A, MRFAP1, DMAC2, ZWINT, FLII, LAMTOR5, NIN, BLOC1S6, SIRPA, LAPTM4B, EMC1, TLE5, ANAPC16, AMIGO2, PLP2, MTHFD1L, ESPL1, MICOS10, WBP11, WASHC2A, ABCF2, MESD, SDK1,
RAB8A, CDK14, MMP14, PHLDB1, MYDGF, MAGED2, PDCD5, CRTC3, MLEC, FAAP20, GSTM4, CHD3, TSEN15, SYNPO, NDUFS3, ITPA, TEAD2, SEC11A, RPLP0, MSANTD3, LRP10, CDC45, EWSR1, MAP3K7CL, NELFCD,
ECHS1, CYB5B, RAB43, ARLN, SFPQ, PFN1, MVK, TLN1, HACD3, KIF20A, COTL1, MMP2, HOMER3, PSMB8, IDH3B, RBMX, CMTM3, RPN2, SYTL1, SOAT2, LSM4, COPS9, STK25, PYCR1, TCP11L1,
LYPD1, PARD6G, NF2, CCNI, FBXO9, UCP2, MAGEA3, MEA1, CHCHD5, TOMM22, PDCD7, FOXM1, SEPHS1, TMX2, THOP1, CAPNS1, ANXA3, ATP5MC1, CCT7, MAGEC1, MIEF2, XRCC3, ARHGAP1, PON2, PHGDH,
ACTN1, DUT, MRPL9, FXYD6-FXYD2, DDX54, METTL9, BRD3OS, CUEDC2, NASP, IDI1, SEPTIN7, VPS4A, MARCKSL1, RNASEH1, TACR1, ARPC1A, RBMX2, MAP3K3, PDIA4, MTHFD1, SEM1, RNF103-CHMP3, UXT, PPME1, EPB41L3,
NAP1L1, GID8, FN3KRP, CTNND1, ABHD4, BAX, DDB2, CDC123, RXYLT1, SF3B4, TMCO1, ATP5PB, WNT5B, ACOD1, PPIE, SYDE1, STX5, CHRAC1, PPP2R1A, LAMTOR4, MGST1, CCDC102A, AACS, TSR2, MOV10,
VEGFB, SMARCB1, MCRS1, IFRD2, TRMU, ANP32A, CLTA, DHRS4, STAU2, TM7SF3, SREBF2, ZXDB, HNRNPA3, TRIR, TMEM126B, ASF1B, POLR3K, MAGED1, CCT3, SRSF9, MED24, CRYAB, HSPBP1, FIS1, KLC4,
MRAS, CAMTA1, FECH, BACE2, ILF2, TRIM5, PSMG2, HNRNPUL1, WFS1, TIMCC, CLNS1A, FASN, CYB561, CAP1, AKT2, AAGAB, TMEM109, RNF7, YBX3, EDIL3, PIMREG, PKIG, CAPZA1, LRRC41, CENPN,
TSPAN4, MAGEA8, TP73, TXNDC12, MARVELD1, CNPY4, CCNA2, PSAT1, APH1A, DLGAP5, SRP14, NDN, NTM, CLSPN, SCRN1, MKI67, TMPO, GTF2IRD2B, TMEM106C, NONO, MCCC2, MAGED4B, IKBIP, SF3A3, EI24,
UBE2E3, CKAP2L, NTAN1, ZNF428, AHSA1, ALDH18A1, HRCT1, RBFA, SPSB3, CHORDC1, ANAPC7, SCLT1, PSMD11, CD81, EIF6, ACAA2, CBX2, DHCR24, TSEN34, UNC13D, TPD52L2, GTF3A, TFRC, HDAC7, GLI3,
ING4, STMP1, MTA3, TOMM34, CDH13, PARP14, UBE2J1, KDELR1, POLE3, CMPK1, PLOD3, RNF121, BMPR2, UBAP2L, DOCK2, PPP1R13L, EIF2D, PFKL, SUGCT, RETREG2, VCP, RAB27A, NT5C3B, SKA1, TAF11,
PER3, MAPKAPK2, PARVB, SLC25A38, PSMC3, GTSE1, TRPM2, RAB6A, LRIG1, VMA22, DNPH1, DEPDC1B, GSTK1, CYB561A3, LOXL4, HMGCS1, TUFT1, PCYT2, ZMYND19, DDX17, SHISA5, CTXN1, IVNS1ABP, GNS, DEK,
PRR11, SC5D, PRELID1, LRRC47, TAX1BP3, EIF2B1, CBY1, DGUOK, FRMD5, FXYD5, SMCO4, DNLZ, MAEA, SLC39A1, PLK1, PRC1, TNS3, DNMT1, PSMD9, RNASE3, DNAJC5, CALB2, URM1, NPM3, ARPC4-TTLL3,
SPATS2L, HBP1, SNX12, MMP24, TSPAN31, MFAP5, LPIN1, BNIP3L, FTSJ3, SAFB, ARF1, ARFGAP2, ATP11A, SEPTIN11, TMUB2, SMYD5, EIF2AK2, YAP1, IPO5, MAGEA1, XRCC5, HINT3, PRPF8, ABHD17B, RFLNB,
CDC42, PPIC, LANCL1, ANLN, PCSK7, SNX7, MAGEA11, ATP5MF, ADAMTS12, PRNP, KPNB1, GPC6, DNAJB2, SLC6A9, KDELR2, TXNRD2, RABL6, SEPTIN2, UBTF, PPIH, USP13, RBM14-RBM4, UFC1, DNAJC7, EEF1A2,
SSR2, ATP6V0E1, NELFE, TCEAL4, CCDC34, CALD1, USB1, UGP2, GAR1, DOLPP1, FAM120A, SH3BGRL, IL7R, NUDT15, DDTL, AEBP1, IKBKG, RBM10, RRP36, PTBP1, CAVIN1, MOB3B, GGCT, ANAPC5, SRSF2,
RNF166, DERL2, ACTR3, EVA1A, ARPIN-AP3S2, EIF2AK4, PPP2R5C, CAPZB, SMARCAD1, PLPP4, PLAC8, PLK2, OLFML3, AOX1, DCTD, AGAP3, BLCAP, TNNT1, RAPGEF1, PGAM4, ARFIP2, CDK2, NQO1, DENR, SEC61B,
LTAP1, MOB1A, ICMT, CKAP5, PEX11B, TLK2, SNRNP40, NUDT8, TMSB15B, LIMK2, YME1L1, ERFE, UCK2, NADK, DUS1L, FKBP9, GINS4, INTS9, MPDU1, LIMS1, SDR39U1, TAF6, RAB1B, DDX5, SF3B3,
EIF5AL1, PLS3, AP2B1, MAGEA12, SPCS2, PDZD2, ABHD16A, TRIP13, DAZAP1, PPID, PSMF1, HNRNPR, EIF2B5, ADAR, PRPSAP1, TIMELESS, PDXK, FZD2, PSORS1C1, RAB8B, HIGD2A, ACTR1A, TADA3, CENPA, STARD8,
EEF1A1, MRPL30, ORMDL1, CD99, TMPRSS4, KRABD4, CREB3L1, DDX41, SAP130, HDAC1, ZNF451, BAG1, DHRSX, UBE2C, ECI1, PDAP1, NUP85, LRPAP1, NAP1L4, IVD, RFC2, HAUS7, C4orf46, C9orf78, SNRPB,
FGF21, MAGOHB, ST6GALNAC5, DIS3L, SMIM10L1, TNIP2, C1orf21, PPP1CA, ZMYM4, NINJ1, MTMR4, PRMT2, NBPF1, GHITM, PAPSS1, ST13, TSPAN6, TSLIG3B, DCUN1D4, IPO4, UBE2L3, RMDN3, FAH, CHCHD1, UNC119B,
VPS35L, DSN1, RIN3, PARP2, CNOT1, B4GALT2, COL12A1, BNC2, OS9, TP53, SELENON, SYCP2, LINC02762, TSR3, MED28, DHCR7, PMM1, SLC25A40, AP3M1, FST, SNX24, SELENOH, BCAT2, MGAT4B, ATP5F1E,
WDR11, ZNF689, SMYD2, CBX1, ZCCHC3, PPIP5K2, COMMD1, WASHC5, CNIH4, HNRNPK, MGME1, PPP4C, TMSB15C, ATG3, SUPT20H, BCAT1, TMEM268, PAPOLA, IFT20, PHYHD1, MED4, HCFC1, RRM1, MAPKAP1, ERP29,
TMEM45A, UBE2E1, SSNA1, NDUFB2, DPF2, CHST14, ANXA11, DTX3, SNX5, TMED2, TCF25, RNF138, NPRL3, UNG, DMTN, PTGFRN, CCNB1, PIGT, FARS2, TROAP, CDCA5, PFDN1, CDCA4, BUB3, DRC8,
ARPC2, TUBA3C, GUK1, AP5M1, TRO, KIF11, NIPSNAP2, IDH1, MED6, PARP6, G3BP1, TOR1A, PDE7A, MAT2B, CMSS1, MN1, DNAJC25-GNG10, COL4A1, SVIP, TWSG1, USP1, NT5DC2, COPZ1, CBX5, IFITM3,
MAU2, MBOAT2, NCSTN, TPST1, SLC25A13, NCAPH2, NUDC, RBFOX2, DXO, STAB1, LBX2, P3H3, ACAD9, SGCB, RCN1, IQSEC2, ALG1, TIMM10B, EMB, RARS2, SMARCD1, PTOV1, RPL30, KDM4B, ASH2L,
LZIC, TUBG1, CC2D2A, MTG1, MRPS27, HOXA10, PTPN18, PAICS, TRA2A, MYCBP, CYFIP1, NFIX, LRSAM1, KANSL2, TBCD, MAPK1IP1L, HSPB1, MCAM, PRDX3, TESK2, PPIF, EPHB2, NBDY, TMEM167A, TEDC2,
PABPC1, SDHC, RCCD1, USP39, FKBP1C, SLC25A15, TOR3A, GAS6, CLCC1, POC1A, COPS6, NOL9, RBX1, AP3M2, HAUS8, CSK, EPB41L2, HSPD1, SYNCRIP, C11orf58, RBBP7, UBA3, CDC42EP3, DDB1, MZT1,
GRK6, COMMD2, VTI1B, NAA60, RCC1L, PBK, LZTS3, ARL2BP, SLC25A3, EMC10, CTDNEP1, BCCIP, SFXN2, DDX60L, YWHAE, DDX10, PRKDC, PAPSS2, MMP23B, COPA, AGK, RNF187, SETD7, RBM39, PPP1CC,
CUL4A, TARBP2, TMEM200C, BORA, PTDSS1, HMGB2, ZNF346, PKMYT1, RTCB, PATL1, ESCO2, SUPT16H, FUS, TPM4, NUDT2, BCL7B, CCNY, GTPBP6, DEXI, QSER1, AKT1, TRAIP, ATF6, ACTL6A, NCAPD3,
GPN1, PPM1M, ANXA7, NDUFC1, RBMS3, MND1, TRAF7, LIX1L, ATRAID, EFR3A, ZNF655, TNS1, ATPAF1, RTL8C, RAB32, PSRC1, GPT2, APMAP, SUV39H1, TAF9, EIF2S2, SRPX, BANF1, NCK2, LAGE3,
BLMH, MAD2L2, NFYC, ZDHHC12, PTGES2, LBR, CHURC1-FNTB, TMEM147, WDR1, PLPP3, SZRD1, UROD, ZNF580, MAGEA6, SLC25A10, SSR1, PDIA3, PSMB6, HOXC11, RAD21, KXD1, B2M, SERF1A, SRP72, CPSF6,
AVEN, U2SURP, HSP90B1, FKBP3, DONSON, COL8A1, OCIAD2, CAV1, SMAD4, CUTA, GBE1, MPC1, ISCU, RFNG, TMEM164, PCNT, POLR1B, ITGB3BP, CROT, CHMP4B, UBA5, LSM6, ACO2, SLC35E1, BAZ1B,
NEK7, WDHD1, CYB5A, HMGN1, CKAP2, NPPC, MRPL34, UNKL, TMED1, STIP1, KCNIP3, IGFBP7, HSF2, ATPAF2, TIMM44, MRPL20, GLO1, PHF5A, NDC1, FBXO33, PLSCR3, SLTM, SCMH1, AZIN1, WDFY3,
RTF1, INPPL1, HMGB3, SDHAF2, ITGAV, LDLRAD4, PLEKHO1, METTL17, NDUFAB1, RNASE12, SEC62, SEC31A, ZNF789, DERA, TMEM230, GOLGA4, SHOC1, ANXA4, LDHB, MTLN, MICALL1, CENPQ, ATG10, CENPV, MIGA2,
DPP3, NDST1, FNBP4, SDF2L1, SALL2, CTSZ, XPC, PNN, HDAC8, PARP1, LAMTOR3, HRNR, FOXP1, AKR7A2, L2HGDH, EIF3J, CCDC174, IQGAP3, POLDIP2, TENM2, CS, RAD51, MTMR11, DIAPH3, CPNE2,
TIMMDC1, TCF12, ARL5A, WRNIP1, KNSTRN, GSDME, SPC25, TOPBP1, CD46, TMX1, CCT5, MRPS16, ANAPC15, MRPL48, GPX7, SMARCA1, L3MBTL2, ARID1B, XPO5, TDRD3, ARL16, SLC35B1, SURF4, PIGS, DNAJB6,
RAD54L, PSMC3IP, FCHSD2, LRP12, RWDD1, SND1, ACBD6, DHX9, PACSIN2, RRM2B, DNAJC13, MYH10, MFN2, FANCD2, TIMM23, IFT57, CENPU, TEX261, QKI, B3GALNT2, DNAAF5, BCL7C, ZNF598, TPM2, EBPL,
NEIL1, VDAC1, WNT5A, PRPF19, HNRNPA1, LRRC37B, BCL9, ZFYVE21, HSPA5, RTN3, NCOA4, ATP6V1E1, ZC3H7B, TUT4, ACOX1, MYH9, HIRIP3, TP53I3, LSMEM2, XRRA1, NDRG3, GINS1, NDEL1, ERI3, CCDC9B,
PARN, RCC2, CNOT9, SMC5, SETD6, MVD, KIF18B, SUMO4, CBLL1, DDIAS, NMU, ISY1-RAB43, ALDH3B1, PATZ1, COA3, ZFYVE26, ELAC2, UBE2V1, NDUFS2, RSPO4, DHDDS, NBAS, SCAMP3, C6orf15, TBC1D5,
SMG9, PTPRA, ATXN10, CBX3, PCOLCE, CDIPT, MAGT1, LSM3, ALKBH3, CRELD2, CSNK2B, OSBPL9, ZDHHC16, CTPS1, INPP5D, VPS35, CCNT2, SSU72

Link: https://pubchem.ncbi.nlm.nih.gov/compound/9958520
